Gene set: BRD-K69688083_mestinon_PC3_24.0_h_10.0_um
Species: Homo sapiens
Database: Harmonizome dataset LINCS L1000 CMAP Signatures of Differentially Expressed Genes for Small Molecules
Set type: small molecule perturbation
Association: gene-small molecule associations by differential expression of gene following small molecule perturbation
Measurement: gene expression by L1000 assay

Increased expression (2):
- TMEM47 (transmembrane protein 47)
- NFE2 (nuclear factor, erythroid 2)

Decreased expression (5):
- SLC16A6 (solute carrier family 16 member 6)
- G3BP1 (G3BP stress granule assembly factor 1)
- TFAP2A (transcription factor AP-2 alpha)
- CYCS (cytochrome c, somatic)
- POLR2K (RNA polymerase II, I and III subunit K)
